# CPC016 A549 6H-anisomycin-10.0

Organism: Homo sapiens
Source: Enrichr library LINCS L1000 Chem Pert
Set type: genes differentially expressed after treatment with a drug or compound
Resource: https://clue.io/

Up-regulated or higher (169):
AAK1, ABCA5, ABCF2, ACKR4, ADAMTS7, ADRA2B, AK2, AKR1B1, ALX3, AMDHD2, ANGPTL2, ANKRD17, AP2S1, APOE, APOO, APOOL, AQP1, ARHGAP33, ARHGAP35, ARID1A, ARSD, ART1, ASIC2, ASPA, ATP11A,
ATP1A1, ATP2B1, ATP2B3, ATP5F1D, ATPAF2, ATXN2L, BAIAP2, BAP1, BCLAF1, BCR, BEND5, C11orf71, C6orf62, CA4, CACNG4, CACNG5, CALU, CAPN10, CARMIL1, CASP1, CCDC59, CCL25, CCNC, CCND2, CCR9,
CD24, CD244, CD44, CD6, CDK6, CENPF, CEP72, CEP76, CERS4, CHD8, CHML, CLDN7, CLN8, COL10A1, COPZ2, CRBN, CREB1, CRHR1, CXCR3, DDX23, DHRS12, DKK3, DLEC1, DUSP3, DUSP5,
DYRK2, ECH1, EDA, EDEM3, EGF, EGFR, EI24, EIF2S2, ELOC, EMC7, EN1, EZH2, F7, FAM149B1, FGF5, FGF6, FMO2, FRY, FUT3, FZD3, G3BP1, GABRB3, GALNS, GARRE1, GCFC2,
GFAP, GGA2, GLRX3, GPR107, GREM2, GRM5, GSTM1, GZMA, H2BC4, H4C4, HCFC2, HDAC6, HEMK1, HGD, HNF4G, HNRNPAB, HOMER2, HSPB1, HSPG2, IFNA2, JPT2, KIF20A, KRTAP9-9, LAP3, LMCD1,
LMO4, LOXL3, LRPAP1, MAP3K7, MPC2, MYOZ2, NABP1, NALF1, NOS3, NOX4, NPAS1, NPC1, PAN2, PCK2, PCM1, PHKB, PKP3, PNP, PPIL2, PRCP, PRKAR1A, PRKAR1B, PWP1, RAD50, REG1CP,
REX1BD, RNF167, SLC35A1, SPACA9, SPEN, SRCAP, SYK, TAF1A, TAF4, TBC1D1, TLCD3A, TRIM13, UBE2C, UBQLN2, UTP14A, WASHC3, XBP1, XK, ZC3H7B

Down-regulated or lower (98):
- FBXO11 (F-box protein 11)
- RNASEH2A (ribonuclease H2 subunit A)
- SLC30A10 (solute carrier family 30 member 10)
- AMZ2 (archaelysin family metallopeptidase 2)
- ASB4 (ankyrin repeat and SOCS box containing 4)
- IL17RC (interleukin 17 receptor C)
- ZZEF1 (zinc finger ZZ-type and EF-hand domain containing 1)
- MELK (maternal embryonic leucine zipper kinase)
- CD8A (CD8 subunit alpha)
- CLEC1B (C-type lectin domain family 1 member B)
- DNPH1 (2'-deoxynucleoside 5'-phosphate N-hydrolase 1)
- ATP5MG (ATP synthase membrane subunit g)
- TIMCC (TIM double twin CX3C motif chaperone)
- RPL31 (ribosomal protein L31)
- CENPC (centromere protein C)
- ITGA10 (integrin subunit alpha 10)
- APOE (apolipoprotein E)
- GALR1 (galanin receptor 1)
- CFAP68 (cilia and flagella associated protein 68)
- SIKE1 (suppressor of IKBKE 1)
- COPB2 (coat protein complex I subunit beta 2)
- SERPINB3 (serpin family B member 3)
- BNC2 (basonuclin zinc finger protein 2)
- ASF1A (anti-silencing function 1A histone chaperone)
- CRY2 (cryptochrome circadian regulator 2)
- HFE (homeostatic iron regulator)
- ZNF79 (zinc finger protein 79)
- PODXL (podocalyxin like)
- ITGB3 (integrin subunit beta 3)
- EED (embryonic ectoderm development)
- GABRR2 (gamma-aminobutyric acid type A receptor subunit rho2)
- ZYX (zyxin)
- CRK (CRK proto-oncogene, adaptor protein)
- B3GALT1 (beta-1,3-galactosyltransferase 1)
- EML3 (EMAP like 3)
- DPF2 (double PHD fingers 2)
- RECK (reversion inducing cysteine rich protein with kazal motifs)
- ITSN1 (intersectin 1)
- SSTR3 (somatostatin receptor 3)
- CEP97 (centrosomal protein 97)
- ZNHIT6 (zinc finger HIT-type containing 6)
- BCL6 (BCL6 transcription repressor)
- NGRN (neugrin, neurite outgrowth associated)
- SPINK2 (serine peptidase inhibitor Kazal type 2)
- BCKDHB (branched chain keto acid dehydrogenase E1 subunit beta)
- SOD2 (superoxide dismutase 2)
- CUL4B (cullin 4B)
- SLC38A6 (solute carrier family 38 member 6)
- PLP1 (proteolipid protein 1)
- RFX5 (regulatory factor X5)
- ALDH9A1 (aldehyde dehydrogenase 9 family member A1)
- ASB8 (ankyrin repeat and SOCS box containing 8)
- ZNHIT2 (zinc finger HIT-type containing 2)
- SHLD2 (shieldin complex subunit 2)
- BMAL1 (basic helix-loop-helix ARNT like 1)
- ERC2 (ELKS/RAB6-interacting/CAST family member 2)
- HSPH1 (heat shock protein family H (Hsp110) member 1)
- SPN (sialophorin)
- SRC (SRC proto-oncogene, non-receptor tyrosine kinase)
- RREB1 (ras responsive element binding protein 1)
- INAVA (innate immunity activator)
- CSNK2A2 (casein kinase 2 alpha 2)
- RFX1 (regulatory factor X1)
- EPOR (erythropoietin receptor)
- IGHM (immunoglobulin heavy constant mu)
- CRISP3 (cysteine rich secretory protein 3)
- ADCY1 (adenylate cyclase 1)
- FAM135A (family with sequence similarity 135 member A)
- XPNPEP3 (X-prolyl aminopeptidase 3)
- ZSCAN16 (zinc finger and SCAN domain containing 16)
- DKFZP434A062 (uncharacterized LOC26102)
- CPOX (coproporphyrinogen oxidase)
- SQLE (squalene epoxidase)
- HEPH (hephaestin)
- CASP3 (caspase 3)
- ZSCAN12 (zinc finger and SCAN domain containing 12)
- CDK10 (cyclin dependent kinase 10)
- JMJD7 (jumonji domain containing 7)
- PLXNA1 (plexin A1)
- NRIP3 (nuclear receptor interacting protein 3)
- AGGF1 (angiogenic factor with G-patch and FHA domains 1)
- CD81 (CD81 molecule)
- ACAA1 (acetyl-CoA acyltransferase 1)
- KAZN (kazrin, periplakin interacting protein)
- GTF3A (general transcription factor IIIA)
- SPPL2B (signal peptide peptidase like 2B)
- SLC38A7 (solute carrier family 38 member 7)
- PFKL (phosphofructokinase, liver type)
- ZNF783 (zinc finger protein 783)
- ZPBP (zona pellucida binding protein)
- RPL39L (ribosomal protein L39 like)
- STAT5B (signal transducer and activator of transcription 5B)
- FKBP1A (FKBP prolyl isomerase 1A)
- SLC22A1 (solute carrier family 22 member 1)
- ALDOA (aldolase, fructose-bisphosphate A)
- ZNHIT3 (zinc finger HIT-type containing 3)
- PLXDC1 (plexin domain containing 1)
- CRYBB1 (crystallin beta B1)
